Set: FHIT
Species: Homo sapiens
Database: Harmonizome dataset LINCS L1000 CMAP CRISPR Knockout Consensus Signatures
Description: fragile histidine triad. This gene, a member of the histidine triad gene family, encodes a diadenosine 5',5'''-P1,P3-triphosphate hydrolase involved in purine metabolism. The gene encompasses the common fragile site FRA3B on chromosome 3, where carcinogen-induced damage can lead to translocations and aberrant transcripts of this gene. In fact, aberrant transcripts from this gene have been found in about half of all esophageal, stomach, and colon carcinomas. Alternatively spliced transcript variants have been found for this gene. [provided by RefSeq, Oct 2009] (NCBI Entrez Gene Database, 2272)
Link: https://ncbi.nlm.nih.gov/gene/2272
Set type: gene perturbation
Association: gene-gene associations by differential expression of gene A following perturbation of gene B
Measurement: gene expression by L1000 assay

Increased expression (250):
RPS4Y1, S100P, TIMM9, HOPX, ATG3, REG1A, RAMP1, KLK10, KDM5D, SRPX, AGR2, SERPINB2, AKR1B10, GATM, EIF1AY, ASCL1, HMGCS1, S100A14, VDAC1, GPX2, IRF8, ENOPH1, CD99, EPHB3, ECI2,
SMTN, LGALS1, S100A7, DMAC2L, SERPINB5, FGFBP1, PRSS3, DAAM1, LRP4, CANT1, RNF128, SCRG1, COPS7A, PLK1, TSPAN8, NBEAL2, SKIC8, RAB25, PLAU, REG3A, GSTA4, S100A10, ATXN1, RHCG, FLT3,
SOBP, CLTB, TESC, KLK12, SPRR1B, ZMAT3, MOXD1, PLCB1, TSPAN13, SORL1, SORD, SEPTIN6, CALB1, LY86, LGALS4, SPINK4, KLK13, BEX1, HAL, F12, LPXN, MRPL33, CDKN3, GMDS, KLK11,
IMPA2, DUSP3, CEACAM5, ELK3, PRNP, SPRR1A, FAM162A, FERMT1, PALLD, REG1B, FLNB, SLC12A2, CDC45, SCEL, IL1RN, LORICRIN, SCD5, LMO3, ATP10B, TGFBI, SPON2, SPRR2B, ITGAL, DES, SPOCK1,
EMILIN1, ERG28, SPATS2L, MAOA, ANXA6, ADGRG6, LEF1, MATN2, BCHE, LPIN1, TFF1, SEC31B, TYRP1, DEFA5, LCN2, RFX5, DDX3Y, CALCOCO2, SERPINB6, SFTPB, CRYBG1, MICALL1, RPL36AL, CD200, MYRF,
SEL1L3, DEFB4A, AKR7A3, FABP7, RELB, ACAT1, CTSE, PKP1, CA9, FILIP1L, MANF, ME1, RGS2, TM4SF4, LAMP5, DDX10, PLS3, IDH3A, MTMR11, S100A8, ECM1, PSMD10, CXCL8, CYTH4, PFKP,
RIOX2, TRIM9, FGL1, RDH11, DSG3, KLK6, DR1, RPS27L, CRNN, AKT3, KRT6B, GPM6A, SMAD3, AP5M1, NRN1, SPINK2, RHBDF2, PTGDS, FEZ2, SH3GL3, PRL, S100A9, CIAPIN1, KRT2, MST1R,
KCNMB4, SMYD3, IL1RAP, IVL, SULT2B1, SERPINB8, MAB21L2, SMAGP, NSA2, BLNK, HSPB8, CDSN, SERPINF1, GALNT3, SPARC, SELL, LIPG, QPCT, ARID4B, RPL36, NDUFB3, CHRNA3, DUSP7, LAD1, NDUFV2,
TGM3, WFDC1, ZNF185, KCTD5, HPCAL1, DSG1, SRP72, ADCY7, URI1, PRMT2IP, LAMB1, DEFA6, MAP4K4, ZNF589, THOC7, ADK, C7, PGGHG, S100A12, MMP1, CTSW, CTSH, TGM1, SAMD4A, CEACAM6,
EAF2, UCHL3, TFF2, BMAL1, MELK, CNIH1, TRH, CRCT1, TMEM176A, SEPTIN8, F2R, PLEK2, HOXC6, SP110, VSNL1, TNFRSF10B, TAOK3, LYRM4, CAB39, ADAM19, MAP4, SPTSSA, CCNG2, PGC, F13A1

Decreased expression (250):
SCGB2A1, SCGB1D2, LTF, CD40, FOLR1, CA2, IFITM1, WFDC2, SCGB2A2, KRT19, ARNT2, CYP4B1, GNA11, CITED2, CXCL9, RAI14, CYP1B1, ID1, XIC, CRISP3, VTCN1, CDC20, EXT1, PCK1, PIP,
ANPEP, NTRK2, CP, SOD2, CLGN, SLC26A2, CPM, DPYD, TMSB15A, CLU, HLA-DQA1, SFRP4, BLTP2, FABP4, SLPI, ISG15, CFB, ARMCX2, CHI3L1, PRKAR2B, ADIRF, AZGP1, MT1M, SLC22A4, LAPTM4B,
NEFH, HOXD1, EPHX1, CLIC2, GAS1, KIF14, PXDN, FTH1, ANKRD10, PLAAT4, ZNF331, SLC25A13, WT1, CLCA4, ABCC4, YTHDF1, ORC1, GABRP, LOX, SERPING1, NNMT, CPB1, PCYOX1, LGR4, FKBP4,
CRABP2, MMP10, AQP3, SELENOP, IGLL1, MDK, DEPP1, TFPI2, ZNF423, S100A4, CTH, SELENBP1, IFITM3, CFH, STEAP3, SEMA6A, SEMA3C, H2BC5, CXCL12, PDGFRL, NR4A2, SIK1, CXADR, CCNB2, SIX2,
SLC6A8, PRDX2, CYBRD1, IDO1, KRT15, GRB7, XK, GLUL, ZFAND5, ADM, TSPYL5, MUC16, MT1E, ADAMDEC1, TSEN2, IGFBP1, SGK1, PON3, DMXL2, UROD, CXCL11, CYBB, IQGAP2, CLIC5, ACP2,
RNPS1, GUSB, MS4A12, DNMT3B, GOLM1, GPX4, EREG, KRT5, LY75, HSPA1A, PRTN3, CEACAM8, SLC43A3, PAPSS2, ISYNA1, TOR1A, NPY1R, RSAD2, GARS1, SOX11, IFITM2, RTN1, C5AR1, TSPAN6, MEST,
CCL8, TAGLN, CXCL10, DUSP1, STOM, SLC26A3, GMPR, AKAP9, EFNB2, TNFSF10, COL4A5, AUTS2, TMEM158, PLEKHM1, UCP2, TCIM, SPAG1, TNFAIP6, PRPF4, AQP8, MFAP5, H1-2, RND3, PPM1H, LUM,
NFIC, CYBA, ADH1C, KAZN, ATP9A, ABCA8, ERAP1, BSG, ANOS1, CD52, DUSP2, GIMAP6, TSPAN12, CA4, FBXO21, FZD1, HCRT, A2M, AQP1, SOAT1, CKAP4, LAMP3, ARL4A, DHRS11, DSG2,
HTATIP2, C3, IL7, NMU, BCAT1, IL7R, UGT2A3, KCNJ2, KRT7, CCL4, TGOLN2, DNALI1, IPO9, MAGI2, CD177, CEACAM7, KYNU, ELANE, LITAF, DHDDS, COL3A1, VEGFA, RAB14, IFIT1, KLHL2,
DEPTOR, TMEM231, EFHC2, ALOX5, CHKB, CCN3, LIN28A, CDH1, WIPI2, CTSS, GPRC5C, PSMD5, IRS2, HNMT, HLA-E, COG7, ESR1, CRYM, RCBTB2, PPFIBP2, ACKR3, MKNK2, AKR1B1, JCHAIN, LY6E
